Gene set: Fluvoxamine_MIA PaCa-2
Species: Homo sapiens
Database: Harmonizome dataset Tahoe Therapeutics Tahoe 100M Perturbation Atlas
Description: Fluvoxamine perturbation in MIA PaCa-2 cell line (Tahoe Therapeutics)
Set type: drug perturbation
Association: gene-drug perturbation associations by differential expression of gene following drug perturbation
Measurement: gene expression by RNA-seq

Increased expression (100):
GPRC5A, EZR, GBE1, KCNMA1, YEATS2, ESYT2, CAPRIN2, ITPR3, SLC4A7, HIVEP3, RPL3, FLNB, PRELID2, AGAP1, NIBAN2, MT2A, ANKRD36, PPFIA4, LOXL2, PLEC, SLCO4A1, CABIN1, OGT, NDRG1, PFKP,
DOCK11, RERE, MYH9, CDK19, BEGAIN, DENND1A, FMNL2, MBNL2, KDM4C, MTR, HNRNPA2B1, KMT2E, CEP192, POLR2A, YWHAG, MAD1L1, PYGB, TRA2B, MCL1, TBC1D22A, PTPRF, HNRNPH1, MIDEAS, SDK1, ZMIZ1,
NBAS, IGF2BP3, EEF2, EPHA2, PFKFB4, POM121, NAV2, KLC1, GCNT2, GIGYF2, CEP250, SMG1, MGAT5, SREBF1, FAM219A, GYS1, KDM4B, MAT2A, HOOK2, CAMTA1, MOK, PIAS2, XPO6, ENO2, KIAA1958,
SFPQ, FNIP1, GNPDA1, SLK, AK2, SERPINA3, MINK1, SPTAN1, RTTN, FLNA, ERRFI1, ADAM10, TRIO, UACA, PDE8A, POLA1, TENT4A, SLC16A3, MYH10, MNMIP1, ATP2B4, PCBP2, TNFAIP2, POM121C, MYO18A

Decreased expression (100):
- GAPDH (glyceraldehyde-3-phosphate dehydrogenase)
- VIM (vimentin)
- TP63 (tumor protein p63)
- SMURF2 (SMAD specific E3 ubiquitin protein ligase 2)
- CD44 (CD44 molecule (IN blood group))
- HSPA5 (heat shock protein family A (Hsp70) member 5)
- SEMA3A (semaphorin 3A)
- TMSB4X (thymosin beta 4 X-linked)
- CANX (calnexin)
- HSP90B1 (heat shock protein 90 beta family member 1)
- PABPC1 (poly(A) binding protein cytoplasmic 1)
- SLC38A2 (solute carrier family 38 member 2)
- SRGAP1 (SLIT-ROBO Rho GTPase activating protein 1)
- SP100 (SP100 nuclear body protein)
- ARHGAP5 (Rho GTPase activating protein 5)
- DLG1 (discs large MAGUK scaffold protein 1)
- RIGI (RNA sensor RIG-I)
- PTMA (prothymosin alpha)
- EHBP1 (EH domain binding protein 1)
- MAP1LC3B (microtubule associated protein 1 light chain 3 beta)
- STAT1 (signal transducer and activator of transcription 1)
- FTH1 (ferritin heavy chain 1)
- TFPI (tissue factor pathway inhibitor)
- ZBTB38 (zinc finger and BTB domain containing 38)
- NFAT5 (nuclear factor of activated T cells 5)
- PHLDB2 (pleckstrin homology like domain family B member 2)
- TM4SF1 (transmembrane 4 L six family member 1)
- IFIH1 (interferon induced with helicase C domain 1)
- PSD3 (pleckstrin and Sec7 domain containing 3)
- BIRC3 (baculoviral IAP repeat containing 3)
- CXCL8 (C-X-C motif chemokine ligand 8)
- PLSCR1 (phospholipid scramblase 1)
- TXNRD1 (thioredoxin reductase 1)
- ERO1A (endoplasmic reticulum oxidoreductase 1 alpha)
- NAP1L1 (nucleosome assembly protein 1 like 1)
- SEMA3C (semaphorin 3C)
- PARP14 (poly(ADP-ribose) polymerase family member 14)
- FBXO11 (F-box protein 11)
- EIF1 (eukaryotic translation initiation factor 1)
- RPLP0 (ribosomal protein lateral stalk subunit P0)
- IFIT2 (interferon induced protein with tetratricopeptide repeats 2)
- POTEF (POTE ankyrin domain family member F)
- KLF6 (KLF transcription factor 6)
- APP (amyloid beta precursor protein)
- LDHA (lactate dehydrogenase A)
- ARL6IP1 (ARL6 interacting reticulophagy regulator 1)
- GCLM (glutamate-cysteine ligase modifier subunit)
- LRPPRC (leucine rich pentatricopeptide repeat containing)
- ANXA2 (annexin A2)
- RASSF8 (Ras association domain family member 8)
- CFAP299 (cilia and flagella associated protein 299)
- RAP2B (RAP2B, member of RAS oncogene family)
- TMSB10 (thymosin beta 10)
- SLC25A36 (solute carrier family 25 member 36)
- TMEM123 (transmembrane protein 123)
- TOP2A (DNA topoisomerase II alpha)
- DDX60L (DExD/H-box 60 like)
- RGS4 (regulator of G protein signaling 4)
- NCEH1 (neutral cholesterol ester hydrolase 1)
- WWTR1 (WW domain containing transcription regulator 1)
- RPS6 (ribosomal protein S6)
- ZC3HAV1 (zinc finger CCCH-type containing, antiviral 1)
- SDCCAG8 (SHH signaling and ciliogenesis regulator SDCCAG8)
- ZEB1 (zinc finger E-box binding homeobox 1)
- BZW1 (basic leucine zipper and W2 domains 1)
- PHLDA1 (pleckstrin homology like domain family A member 1)
- TOP1 (DNA topoisomerase I)
- VDAC1 (voltage dependent anion channel 1)
- SCD (stearoyl-CoA desaturase)
- AHNAK (AHNAK nucleoprotein)
- RUNX1 (RUNX family transcription factor 1)
- HSPD1 (heat shock protein family D (Hsp60) member 1)
- HMGA1 (high mobility group AT-hook 1)
- HSP90AB1 (heat shock protein 90 alpha family class B member 1)
- PTPN12 (protein tyrosine phosphatase non-receptor type 12)
- GNB1 (G protein subunit beta 1)
- HP1BP3 (heterochromatin protein 1 binding protein 3)
- GARS1 (glycyl-tRNA synthetase 1)
- IGF2BP2 (insulin like growth factor 2 mRNA binding protein 2)
- TAF1D (TATA-box binding protein associated factor, RNA polymerase I subunit D)
- YWHAZ (tyrosine 3-monooxygenase/tryptophan 5-monooxygenase activation protein zeta)
- IFIT3 (interferon induced protein with tetratricopeptide repeats 3)
- LOC102724023 (glutamine amidotransferase class 1 domain containing 3B)
- TPT1 (tumor protein, translationally-controlled 1)
- JMJD1C (jumonji domain containing 1C)
- PNPT1 (polyribonucleotide nucleotidyltransferase 1)
- WARS1 (tryptophanyl-tRNA synthetase 1)
- ANKRD28 (ankyrin repeat domain 28)
- RPL12 (ribosomal protein L12)
- IPO7 (importin 7)
- PMP22 (peripheral myelin protein 22)
- ZDHHC14 (zDHHC palmitoyltransferase 14)
- ZFP36L1 (ZFP36 like 1 zinc finger CCCH-type)
- BICD1 (BICD cargo adaptor 1)
- OSMR (oncostatin M receptor)
- EIF4A1 (eukaryotic translation initiation factor 4A1)
- ERBIN (erbb2 interacting protein)
- LMAN1 (lectin, mannose binding 1)
- BPTF (bromodomain PHD finger transcription factor)
- WDR43 (WD repeat domain 43)
